# BRD-K54233340_-666_HEPG2_6.0_h_10.0_um

Organism: Homo sapiens
Source: Harmonizome dataset LINCS L1000 CMAP Signatures of Differentially Expressed Genes for Small Molecules
Set type: small molecule perturbation
Association: gene-small molecule associations by differential expression of gene following small molecule perturbation
Measurement: gene expression by L1000 assay

Increased expression (105):
- 1060P11.3
- ABAT (4-aminobutyrate aminotransferase)
- AREG (amphiregulin)
- ATF3 (activating transcription factor 3)
- ATP2B1 (ATPase plasma membrane Ca2+ transporting 1)
- BEX4 (brain expressed X-linked 4)
- BTG3 (BTG anti-proliferation factor 3)
- CA2 (carbonic anhydrase 2)
- CCN1 (cellular communication network factor 1)
- CD163 (CD163 molecule)
- CD52 (CD52 molecule)
- CDKN1A (cyclin dependent kinase inhibitor 1A)
- CHIC2 (cysteine rich hydrophobic domain 2)
- CHST15 (carbohydrate sulfotransferase 15)
- CLC (Charcot-Leyden crystal galectin)
- CLEC2B (C-type lectin domain family 2 member B)
- COL11A1 (collagen type XI alpha 1 chain)
- COQ10B (coenzyme Q10B)
- CPQ (carboxypeptidase Q)
- CTSK (cathepsin K)
- CYP51A1 (cytochrome P450 family 51 subfamily A member 1)
- DUSP6 (dual specificity phosphatase 6)
- EBP (EBP cholestenol delta-isomerase)
- EGR1 (early growth response 1)
- EGR2 (early growth response 2)
- EGR3 (early growth response 3)
- ELOVL5 (ELOVL fatty acid elongase 5)
- EMP1 (epithelial membrane protein 1)
- EMP3 (epithelial membrane protein 3 (MAM blood group))
- ENO2 (enolase 2)
- EPHA2 (EPH receptor A2)
- ETS2 (ETS proto-oncogene 2, transcription factor)
- F2RL1 (F2R like trypsin receptor 1)
- FAS (Fas cell surface death receptor)
- FASTKD5 (FASTK mitochondrial RNA regulator 5)
- FOSB (FosB proto-oncogene, AP-1 transcription factor subunit)
- FOSL1 (FOS like 1, AP-1 transcription factor subunit)
- FUCA1 (alpha-L-fucosidase 1)
- GADD45A (growth arrest and DNA damage inducible alpha)
- GAS7 (growth arrest specific 7)
- GBP1 (guanylate binding protein 1)
- GLIPR1 (GLI pathogenesis related 1)
- GMFG (glia maturation factor gamma)
- GPM6B (glycoprotein M6B)
- GTF2B (general transcription factor IIB)
- HMGCR (3-hydroxy-3-methylglutaryl-CoA reductase)
- HMGCS1 (3-hydroxy-3-methylglutaryl-CoA synthase 1)
- HSPA13 (heat shock protein family A (Hsp70) member 13)
- ICAM1 (intercellular adhesion molecule 1)
- IER3 (immediate early response 3)
- IGFBP7 (insulin like growth factor binding protein 7)
- IKZF1 (IKAROS family zinc finger 1)
- INPP1 (inositol polyphosphate-1-phosphatase)
- ITGA6 (integrin subunit alpha 6)
- KCTD12 (potassium channel tetramerization domain containing 12)
- KLF10 (KLF transcription factor 10)
- KLF6 (KLF transcription factor 6)
- KLF9 (KLF transcription factor 9)
- LAGE3 (L antigen family member 3)
- LDLR (low density lipoprotein receptor)
- LEF1 (lymphoid enhancer binding factor 1)
- LIF (LIF interleukin 6 family cytokine)
- MAFF (MAF bZIP transcription factor F)
- MBNL2 (muscleblind like splicing regulator 2)
- MCL1 (MCL1 apoptosis regulator, BCL2 family member)
- MIR22HG (MIR22 host gene)
- MLF1 (myeloid leukemia factor 1)
- MMP9 (matrix metallopeptidase 9)
- MSMO1 (methylsterol monooxygenase 1)
- NR4A3 (nuclear receptor subfamily 4 group A member 3)
- NRIP1 (nuclear receptor interacting protein 1)
- NT5E (5'-nucleotidase ecto)
- PDLIM5 (PDZ and LIM domain 5)
- PER2 (period circadian regulator 2)
- PHLDA2 (pleckstrin homology like domain family A member 2)
- PLAT (plasminogen activator, tissue type)
- PRNP (prion protein (Kanno blood group))
- PRR7 (proline rich 7, synaptic)
- RCAN1 (regulator of calcineurin 1)
- RIOK3 (RIO kinase 3)
- RNMT (RNA guanine-7 methyltransferase)
- RSL1D1 (ribosomal L1 domain containing 1)
- SELENOP (selenoprotein P)
- SERPINA1 (serpin family A member 1)
- SERPINA5 (serpin family A member 5)
- SERPINE1 (serpin family E member 1)
- SERTAD2 (SERTA domain containing 2)
- SESN1 (sestrin 1)
- SFRP1 (secreted frizzled related protein 1)
- SLC30A1 (solute carrier family 30 member 1)
- SLC39A4 (solute carrier family 39 member 4)
- SNAI2 (snail family transcriptional repressor 2)
- SOX9 (SRY-box transcription factor 9)
- SPARCL1 (SPARC like 1)
- SPON1 (spondin 1)
- SQLE (squalene epoxidase)
- SST (somatostatin)
- STC2 (stanniocalcin 2)
- TBPL1 (TATA-box binding protein like 1)
- THBS1 (thrombospondin 1)
- TIMP3 (TIMP metallopeptidase inhibitor 3)
- TMT1A (thiol methyltransferase 1A)
- TSPAN7 (tetraspanin 7)
- YTHDF1 (YTH N6-methyladenosine RNA binding protein F1)
- ZMAT3 (zinc finger matrin-type 3)

Decreased expression (58):
- H2AX (H2A.X variant histone)
- ADGRG2 (adhesion G protein-coupled receptor G2)
- MCM5 (minichromosome maintenance complex component 5)
- PAPSS2 (3'-phosphoadenosine 5'-phosphosulfate synthase 2)
- MTCL1 (microtubule crosslinking factor 1)
- DPP4 (dipeptidyl peptidase 4)
- FNBP1 (formin binding protein 1)
- PPP1R1A (protein phosphatase 1 regulatory inhibitor subunit 1A)
- CITED2 (Cbp/p300 interacting transactivator with ED-rich tail 2)
- IGKC (immunoglobulin kappa constant)
- MSH6 (mutS homolog 6)
- ZNF451 (zinc finger protein 451)
- CCNA2 (cyclin A2)
- AKR1C2 (aldo-keto reductase family 1 member C2)
- IGHM (immunoglobulin heavy constant mu)
- GSTA4 (glutathione S-transferase alpha 4)
- ERBB2 (erb-b2 receptor tyrosine kinase 2)
- RBPMS (RNA binding protein, mRNA processing factor)
- NAT1 (N-acetyltransferase 1)
- HSPA1A (heat shock protein family A (Hsp70) member 1A)
- TRIP6 (thyroid hormone receptor interactor 6)
- TUBB (tubulin beta class I)
- TLCD3A (TLC domain containing 3A)
- GOLGA8B (golgin A8 family member B)
- TACC2 (transforming acidic coiled-coil containing protein 2)
- CPA3 (carboxypeptidase A3)
- PTPN13 (protein tyrosine phosphatase non-receptor type 13)
- TCF4 (transcription factor 4)
- TRAPPC3 (trafficking protein particle complex subunit 3)
- ATP2A3 (ATPase sarcoplasmic/endoplasmic reticulum Ca2+ transporting 3)
- POLE2 (DNA polymerase epsilon 2, accessory subunit)
- CYP26B1 (cytochrome P450 family 26 subfamily B member 1)
- IGL (immunoglobulin lambda locus)
- AZGP1 (alpha-2-glycoprotein 1, zinc-binding)
- HSPA8 (heat shock protein family A (Hsp70) member 8)
- ALDH2 (aldehyde dehydrogenase 2 family member)
- SOX11 (SRY-box transcription factor 11)
- CEP55 (centrosomal protein 55)
- CDC25B (cell division cycle 25B)
- UCHL1 (ubiquitin C-terminal hydrolase L1)
- BRCA1 (BRCA1 DNA repair associated)
- KRT18 (keratin 18)
- DIXDC1 (DIX domain containing 1)
- TSEN2 (tRNA splicing endonuclease subunit 2)
- CEBPA (CCAAT enhancer binding protein alpha)
- TARP (TCR gamma alternate reading frame protein)
- REEP1 (receptor accessory protein 1)
- AKR1C1 (aldo-keto reductase family 1 member C1)
- ITGB1BP1 (integrin subunit beta 1 binding protein 1)
- CFB (complement factor B)
- DHRS2 (dehydrogenase/reductase 2)
- CASP7 (caspase 7)
- SULF1 (sulfatase 1)
- ERBB3 (erb-b2 receptor tyrosine kinase 3)
- TFPI2 (tissue factor pathway inhibitor 2)
- PRPF4 (pre-mRNA splicing tri-snRNP complex factor PRPF4)
- DBI (diazepam binding inhibitor, acyl-CoA binding protein)
- AK1 (adenylate kinase 1)
